# Peaks differently expressed, PMC6987416 (Table3)

Organism: Homo sapiens
Source: Enrichr library Table Mining of CRISPR Studies
Set type: hits from tables of published CRISPR screens

Genes (12):
AGGF1, CEBPD, DNAJB1, EEF2, KRT27, KRT4, MED13L, PABPN1, RPL23, RPL36A, RPL4, SENP8

Study: PMC6987416
